Gene list: GPR56 knockdown 96h A375
Species: Homo sapiens
Database: Enrichr library L1000 Kinase and GPCR Perturbations
Set type: genes differentially expressed after knockdown, knockout, mutation or overexpression of the named gene
Resource: https://clue.io/

Up-regulated or higher (300):
AJAP1 DOCK3 BOK GUCY1B2 ATP2B3 CSN2 LINC01565 LOC647070 CA5BP1 PPIA DRD3 POLR2J4 CNTN5 RXFP3 BLZF1 ZNF460 RENBP RAD52 PACC1 CPA2 LLPH HTR1D HYDIN CRACDL H2BC17
B3GALT1 CCL24 GPR63 CPLX2 CNKSR2 PDE12 PDE6H SPAM1 SH2D3A PDE3A TECTA TPT1P8 TEX41 ZNF221 ZNF154 YWHAH-AS1 MEP1B PDE6B GTPBP10 JPH3 LATS1 H2AC13 PCDHGA9 FEZF2 CALY
GRM7 H3C11 ICOSLG ZNF224 TAF9B NDOR1 CCDC177 GRID2 SNCB FAM66D CHD5 DDX42 ZNF235 HTATSF1 KLF8 PKD2L2 MTOR ZNF440 ADCYAP1R1 HCRTR2 FFAR3 RBM12B-AS1 ADAM11 AKT2 GRIN1
CSN1S1 RPS6KA6 H3C1 NCR1 SRGAP3 HESX1 CTNS ABCC9 UTP14A PLLP PSMD4 ATP6V1C1 TRPM1 BRME1 SIGLEC6 ASCL2 MINDY2 HCRT SLC4A5 GSC2 PPBPP2 ZNF407 KIR2DS4 SCN8A PRKG1
P2RY4 LRRN2 FAM204A H4C4 MCM3AP KCNV1 ST6GAL1 NTN1 KIAA1654 GRIK4 ZNF696 GPATCH4 KRT19P2 CDC14A ZNF362 MYEF2 MED31 FLJ20712 PCDHGA3 E2F5 SNX29P2 ZNF675 MED25 ESR1 H3C8
TRHR AIRIM AAK1 MAP2K7 CAB39L DDX49 FLJ11710 MAU2 RHD VAC14 RPAP2 KIDINS220 CDK5R1 DHX34 RLBP1 ELK4 ELL CEP104 ZKSCAN8 G6PC2 ADCYAP1 RBPJL PAK1 FBXL6 FAM90A1
SLC66A3 SYN1 TBR1 VPS50 IFT70A H4C7 EGF FAM76A CATR1 HIVEP3 KIR3DS1 CHRNB4 SPATA31F2P HECW1 NEU3 ATP6V1F POU4F3 BAIAP2L2 UCP1 MYO7B KIF25-AS1 RAI1 GOLGA6A CNOT4 CC2D1A
MEF2D CTRB2 LOC100272228 NDUFA5 CHRND LOC100131298 WNT6 LOC389906 CCDC121 ZBTB3 PCDHGA11 NIPAL3 ENTREP2 CLDN14 C5AR2 HHLA1 SYNJ2BP GRM5 ZSWIM1 SGCD RPL7 SSTR1 DRD2 OSBPL10 COQ8B
WT1-AS CTRL OGG1 PKNOX2 FAABTP SLC25A23 PRKCE GUF1 RASL11B NDUFB7 CACNA1C IAPP PRDM11 ZNF391 FARSA IL23A SCLY KIAA0319 CERNA1 NPBWR2 NPHP1 SHANK2 RIMS2 CACNA1G TAPT1
ZNF79 RHPN1-AS1 CTAGE11P GART ZNF549 PMCHL1 CDKL1 ATXN2L FOXE3 NDUFAF5 C5 SH2D3C ADO GPR22 OPRD1 EIF3M ADCY2 H4C5 ARFGEF2 AAMDC GARNL3 NEUROD4 RREB1 RPA4 YIPF4
FBXL18 NCR3 PICALM LOC92249 RAD51B KCNH4 TSHZ2 SPIN2A DNAJC28 MMP17 GNAT1 LOC100093698 DIAPH2-AS1 CDKL5 KCNJ13 THRB PRKN ATF7 OBP2A RPS27A ZNF335 CHM TAF1B CAMK1G SPTB
KCNJ6 H2BC3 MKNK1 PRIM2 TIMM8A TRIM15 WNT3 KRIT1 RAB35 MUSK HTR2A RPS2P45 GPRASP3 GDPD2 PNLIPRP2 MOB3B SLC4A1AP DUSP21 PNLIPRP1 LOC100131825 TAS2R8 REG1CP MMP20 GNRHR TAS2R13

Down-regulated or lower (300):
RFX3, TRPV5, HTR7, PCYT1B, CCDC7, IBA57, TUBA8, FANCA, TLE3, SNX19, PRORP, MYL9, RUVBL1, CLCC1, ZMYM3, SCAND2P, LOC100506571, NDST2, TFDP3, NISCH, WAPL, MAP2K5, ZNF510, N4BP2L2-IT2, UST,
NR2F6, NKX6-1, GPR45, RABL6, CCHCR1, CAMK2G, NUDT18, ANGEL2, HTR5A, LY6G5C, SMAD3, GRIP2, ZNF276, SUN2, NT5M, NUBP2, OR6A2, TRIM33, SKP1, CNGB3, ADGRG1, DRD4, RPL27, YIF1B, VAMP5,
B4GALT1, NME8, ARL3, TMCO1, CDC14B, WDR59, APAF1, RPS6, CRYGD, MPL, MRTFA, CER1, RGR, SLC35H1, AFF1, GSTT4, MON2, SNTB2, WDR25, JADE2, CRISP1, FOXD2, DNAJC16, MAL, POLR3D,
LINC00574, XPA, SDHB, GPC1, SNX6, TIMM9, TRAFD1, RPL13, ACADSB, PGAM1, CYP2B6, PRPF18, ETV7, PAPPA, DDIT4, IL21, PCCB, OPRM1, SLC25A46, CLCN2, KLHL22, RPS3, MC1R, PHF2, ADAM20,
EEF1G, COASY, CCNB2, FMO6P, RGS7, TARBP2, KSR1, SDHAF1, KLHL36, KIAA0586, TMBIM6, SETD4, AGL, TBP, KDM4A, ATMIN, LHCGR, RPN1, KCNC2, LGALS1, LOC400084, PPCDC, AP3S2, BTG4, GRIN2B,
YME1L1, ICMT, USP19, LOC100287483, LILRA1, GPR107, PDE6A, UNC119, DDO, SNUPN, TP53TG5, ADRA1A, TBX6, LMAN2L, SEC23IP, ZCCHC14, TFB1M, RALA, CABP5, HOXD13, GJA8, GLP1R, SMCP, CD4, AGPAT3,
USP33, IVD, POU3F1, MYOZ3, MASP1, LAMA3, ACRV1, PSME2, PAK4, RAB11A, RPS19, TRBV10-2, RBMXL2, GPT, TAAR5, LDHC, EAPP, CASZ1, DIAPH3, AURKC, DLX6, HTR3B, ENTPD4, SARDH, BCR,
MBD2, KDM4D, SHPK, HFE, POMT1, PSIP1, PEX3, GLOD4, RPLP0, AKAP4, LRP5L, NF2, GCGR, TK2, GFOD3P, IDE, ING1, AURKA, TRPV4, HNRNPL, PHF7, KLHL25, ZC3H7A, PSPN, ADGRF1,
MFAP3, PPP1R8, ODAD2, SLC12A4, UBXN7, UPF3A, BMP8A, ZNF287, LDHB, KHDC4, TRMO, CHRNA10, LRRC75B, ELP1, TNIP1, PRCP, UBOX5, NUDCD3, BORCS6, SLC11A2, LILRA5, HEMK1, KDELR2, TMEM40, RHOT2,
GP6, POFUT2, APPBP2, IL17RC, C16orf95, CPLANE2, GRTP1, HERC3, SHCBP1L, TBX5, ACKR2, ITGA2B, POU4F2, PRUNE1, LMO1, ARHGAP1, TBL2, BRD8, SYNGR1, NDST4, PPP3CC, CPT2, NYX, LPGAT1, TMEM242,
MSRB2, MTMR8, VAX2, ECE1, FNBP4, RPL41, NAP1L4, OPN1SW, STMN3, PARP16, OGFOD2, ADAMTSL4, HABP4, STUB1, PIN1, NR6A1, CDK13, RAB11FIP3, DAB1, HSD17B3, SLC35F2, HNRNPDL, HLA-DOA, OR2H1, RPL13A,
ZNF410, PLA2G3, PRX, USP22, POU6F1, YAF2, RNF8, ATG13, RPS15, ABCD4, PPARG, PPP2R3C, AVP, TM9SF3, OXT, ENOX2, USP7, OR7A10, NCOA4, SLC68A1, DCTD, NPPA, GFER, DHTKD1, ZDHHC18
